Set: MALL
Species: Homo sapiens
Database: Harmonizome dataset LINCS L1000 CMAP CRISPR Knockout Consensus Signatures
Description: mal, T-cell differentiation protein-like. This gene encodes an element of the machinery for raft-mediated trafficking in endothelial cells. The encoded protein, a member of the MAL proteolipid family, predominantly localizes in glycolipid- and cholesterol-enriched membrane (GEM) rafts. It interacts with caveolin-1. [provided by RefSeq, Jul 2008] (NCBI Entrez Gene Database, 7851)
Link: https://ncbi.nlm.nih.gov/gene/7851
Set type: gene perturbation
Association: gene-gene associations by differential expression of gene A following perturbation of gene B
Measurement: gene expression by L1000 assay

Increased expression (249):
FIS1, SPINK1, GOLGA8A, LIMCH1, FABP4, HOXC6, TCN1, S100P, BMP2, TBX3, TFF3, ANXA10, NFATC3, SEMA6A, FNDC3B, SLC25A37, TBC1D9, NEAT1, SLIT2, AKAP8, GNG11, FKBP11, MX2, COL14A1, LYST,
PRDX2, IKBKE, PDGFRL, IGF2BP3, EPB41L3, TENT5A, ARL14, SCGB2A2, MIR22HG, HK2, ADH1B, LUM, MBOAT7, TCIM, HSD17B2, ENTPD4, C1S, LGALS13, MXI1, ITGA6, CCNA2, GAPDH, TNNC1, TOX3, EHD3,
ITGBL1, ADIRF, TXLNA, IRS2, SCD5, INSR, PLCB4, SRC, DOCK9, GOLM1, KRT20, KRT13, FXYD3, ISG15, MED1, MTUS1, DACH1, NTRK2, ZCCHC2, MAGEA3, WDR7, COPS7A, GPX1, MAGEA1, CFD,
FZD10, CFH, MAGEA12, EEF1A2, PPFIBP2, MTCL1, PPARG, PUS7, ECPAS, TP63, HHEX, ACSL1, PDGFRA, SLC39A6, S100A10, SH3BGRL3, KPNB1, CROCCP2, TRIM22, CCN2, NNMT, RIN2, TSPAN1, IL6, NAT1,
ZDHHC6, ZFAND5, MET, SCAF11, TFF1, PTCH1, WASHC4, CD55, ZBTB35, SH3BP4, PSMC2, DUSP5, FOXE1, FYN, IL7R, PTER, KCNJ2, HSPB8, BAG1, XAF1, CUL1, PBK, FOXF1, PKIA, PTGES,
SETBP1, GNAI1, RASA4, GULP1, ASPN, EDRF1, PTPN13, USO1, CYP2B6, TNFSF10, NOTCH2NLA, SERF2, TCF7L2, SERPINB5, TNS3, CYB5R2, ELF1, CYP2C18, PLXNA1, CTSZ, ZEB2, DUSP7, RPS4Y1, PLEKHA5, DUOX2,
TPM2, RPS6KA5, ELANE, PTP4A2, EIF6, TEX10, ANKRD28, TNNI2, AK1, CPS1, DDX17, DSE, MYOT, CES3, STX3, SERPING1, TYMS, RHOBTB3, EDF1, CEP43, PNISR, SLC20A1, MTMR1, CUX1, C1R,
MAGEA11, ADRA2A, DCN, PSMD11, ANO1, TASOR2, KLF2, STAT6, PDLIM5, SETD5, MCM7, CSF2RB, PRRX1, IL36G, PMP22, FBLN1, PSCA, COL10A1, BRCA1, SEMA3C, SGK1, ADIPOQ, PTPRM, YBX3, F13A1,
HMOX1, MYOZ2, UBR2, LAMA2, TXN, FAM13A, TLR4, FBLN2, IFT81, MSANTD2, HECA, VDAC1, ZBTB18, MTA1, EMP1, RUNX1T1, NR2F2, WDFY3, COL6A3, FBN1, RSRP1, THAP9-AS1, CD93, CLU, KDM5D,
DRAM1, TMEM204, GGNBP2, ANKRD11, DYNLT1, HPGD, RPL10, ENPP2, ANKLE2, SCGB1D2, ANKS1A, EGR3, MAB21L1, CEACAM7, IRAK1, FAM13B, AXL, MYH11, SLCO4A1, ATXN7, PDAP1, DMXL2, VAMP8, AHNAK

Decreased expression (250):
HS2ST1, SSBP2, ATP6V1D, RNF167, PCP4, KYNU, ARID4A, MEN1, COG7, DLK1, PCSK1N, GJA1, IPO13, PRUNE2, SIRT3, MAL, NPY, RNASE6, PROM1, COCH, TUBA1A, CEP15, NPEPL1, IGFBP5, SCG5,
IGLL1, CADM1, LTF, ITM2A, UCHL1, CARHSP1, CCNB1IP1, AK4, SLC5A6, CYP1B1, SELENOP, PEG10, HDAC9, COL9A2, FXYD2, PITPNC1, TUBB2A, TSPYL5, PLIN2, CPE, IL2RG, LCP1, EAF2, CLDN3, SYNGR3,
HTRA1, WT1, IDH2, AGT, CD200, SC5D, CD74, LCN2, GSDME, GNG7, RUBCNL, TFPI2, SERPINE2, SERPINI1, CA12, QPRT, DIRAS3, CSRP1, NMU, TUBB2B, BBOX1, MSMO1, RTN1, BIN2, CRYL1,
SMC1A, SLC15A2, RNF43, TAX1BP3, H2AC25, CAMK2N1, TFDP2, CTSD, HP, CYBRD1, GALC, SORT1, EPCAM, BCAT2, NCKAP1L, GSTM3, CHKB, RPS5, PUF60, PCDH9, PECR, ARG2, ALCAM, AFP, DIPK1A,
SPON1, PPT1, ACAA2, NEU1, SYT11, SLC47A1, CD300A, AMPD3, GPN1, SMTN, SLPI, SPINK2, EPHX1, KLK8, ARTN, COL9A3, ATP2B4, LMO3, KMO, MUC16, SUCO, PTGS2, SASH3, TIMM22, POLR2D,
NSG1, TUBA4A, RRAGA, ABAT, NBAS, JPT2, SERPINH1, SERPINB2, TGFBI, SPINT2, PTPN22, KYAT3, NEFH, TCEAL1, GLDC, KLK5, PTPN7, ZDHHC14, GAL, CCNA1, TM7SF2, GUCY1B1, CDH1, PHACTR1, GPX3,
SV2A, B3GNT2, CHI3L1, ACOX2, XCL1, ZFP36L1, OPN3, SPAG16, SPRY1, LZTS3, SKIC8, IQGAP1, DEPTOR, RGS10, DNTT, KLK7, AAMDC, GLO1, TREM1, ST6GAL1, TDO2, BAMBI, GRB7, SPRED2, DHCR7,
CTDSPL, GNAO1, CPVL, HSPH1, ARRB2, AGPAT1, FAM30A, NDRG1, TP53I3, KCNF1, VWA1, ALOX15B, SST, SLC22A17, COL18A1, TTLL1, AIF1, STEAP1, SGPP1, PBXIP1, SH3GLB1, STYXL1, SLC39A4, ATP10D, WNT5B,
MYH10, SNX6, NKX2-2, SKAP2, LPAR6, MDH1, HACD2, ALDH7A1, PRKCQ, COX7A2L, ARL4C, DDIT4, TIMM9, SEZ6L2, SPTSSA, LCP2, FAM162A, ADK, NPC2, BCAS3, DERL2, DCTN5, CA2, FAM107A, SNX10,
DPEP1, CHI3L2, VPS45, KCNMB1, SLCO4C1, METRN, ASH2L, FGG, LAPTM5, SNHG32, INAVA, PTPRK, TLN1, ICA1, P4HA1, CXCR3, SLC46A3, ASCC1, AHSG, MYO5A, CDC20, TMOD1, RRAS2, MR1, CHN2
